Gene set: estradiol_human_MCF7cells_GSE33287_ligand:82
Species: Homo sapiens
Database: Enrichr library Ligand Perturbations from GEO
Study: GSE33287
Set type: genes differentially expressed after treatment with a ligand
Resource: http://www.ncbi.nlm.nih.gov/geo/

Up-regulated or higher (311):
LFNG, CASQ2, H2AC8, ZNF467, ACAA1, HPN, HOPX, QPRT, SCCPDH, C9orf152, PTGR1, IFI27, ANXA9, PMS2P4, COXFA4L3, HSD17B1, DCDC2, MYO16, UPK3B, ENTPD1, IGSF5, H2BC8, SNORD13, SGCG, CKB,
WNT3A, EVPL, MUC1, VTN, PALM3, KRT80, LOC728323, RAI2, NUPR1, ANXA1, JAK2, UNC13D, CDKN2B, TRIM47, OXTR, ALDH4A1, IGFL1, CCDC83, KRT16, THBS1, BCL2, HBEGF, H2AC6, NCOA7, ACHE,
CYP4B1, LPAR5, ADIRF, KIF1A, BLACAT1, XG, TENM3, UGT1A6, TMEM139, SIK1, SIDT2, TCHHL1, TIMP2, PSCA, RHOBTB3, LURAP1L, AMTN, IRX4, NFIA, EPSTI1, CAPN5, PXMP4, CRISPLD2, H2BC4, CYSRT1,
EZR, GFRA3, RORC, PHLDB2, MAP2, TP53INP1, GPR37, PALLD, BNIPL, KRT81, HENMT1, GASK1B, AOX1, LEMD1, SLC2A10, LPIN1, TLN2, ANXA2, LCP1, CYP26B1, S100A8, FZD4, PMEL, LYPD3, CLDN1,
TENT5C, DNAAF19, CEACAM5, MGP, SDSL, CALHM2, MESP1, SLC9D1, ABCC2, CAPN13, IFITM1, TMEM125, RNU1-3, GGT6, TIMP1, UPK2, CLDN23, PCP4, GRAMD2A, FFAR2, ATP6V0E2, TIMP3, CELSR2, TEAD2, DOK7,
RHOB, TEX19, MATN3, LZTR1, ADGRF4, PIK3C2B, SLURP1, SUSD2, CTSH, S100A14, CRIM1, APP, PLEKHA6, MAP1LC3B, C3orf52, GDPD3, HSPB8, STOM, RASL11B, ERP27, TESC, MGST3, STX3, CGA, LHFPL2,
GHDC, PLA2G4C, ZDHHC7, KRTCAP3, SRGAP1, TBC1D9, INAVA, DYNLRB2, ZNF296, FXYD3, RTN4RL1, ELAPOR1, HMOX1, ACACB, SCARNA13, H2BC6, NBL1, BST2, C1QTNF6, TMEM79, CLIC3, GLDC, CAPN14, KCNK15, MAMDC2,
CALML5, FJX1, PARVA, CMBL, DNASE1L2, CPE, KLF4, KCNK12, PAWR, ST6GALNAC2, EMP1, TNFRSF11B, RHOU, ZBED1, GBP2, ISG15, TSKU, APOD, H19, OAT, KLF13, TGFB3, BCO1, SORT1, CKMT1B,
PPP1R3C, TRIM29, UBE2E2, PLA2G4F, TARP, CRABP1, UBE2L6, AFAP1L2, CDSN, ACTG2, PODXL2, H4C5, GULP1, TST, MVP, PARM1, COLEC10, PROM2, ARID3A, RNVU1-7, CRIP1, SC5D, CHST15, ELAPOR2, MIR503HG,
CMYA5, GPT2, TENT5B, TLE1, CYP4F11, DIP2B, KLHDC8B, TM4SF4, TRPM4, GPNMB, CLIP4, VAMP5, TUBB3, KIAA0513, ACSL1, SSPOP, SIRT4, NCAM2, IFI6, H4C8, NADSYN1, FLRT3, MAST4, KITLG, PAQR7,
S1PR3, H4C12, SHISA2, UPK3A, RIPOR3, LY6G6C, H1-2, MB21D2, NRCAM, ARSG, RAPGEF6, GFRA1, DUSP16, CKMT1A, ZSWIM6, ISG20, A4GALT, ATOX1, CAPN9, TMEM132A, CSRP1, RAB32, KCNK13, H3C10, EFNB2,
TSPAN33, H2BC5, GSTK1, DNAJA4, VGF, PRSS23, IRF9, KYNU, RHOD, MGLL, NUCB2, MAPK4, ANO6, CROT, OPTN, ARL2BP, CYB5R1, SLC25A30, AKR1C3, MYEOV, FAM3C, KCNJ13, WFS1, TPD52L1, H2BC12,
LOC90768, NAMPT, TMEM154, SALL4, EPHX2, KLF6, MUCL1, ST8SIA4, ANXA3, TSPAN1, CLDN9

Down-regulated or lower (289):
GMNN, BLM, CDT1, ITGB3BP, ATOSA, CDCA7L, LIMCH1, NXPH1, MCM3, TGFB2, SLC18B1, ALCAM, CCN2, SPRY2, TTK, CCNB2, KNTC1, STC2, TFF1, CCP110, ZNF22, ERC2, SPC24, CLDND2, CYP1B1,
MELK, SGO1, MND1, RRM2, PBK, BUB1, GABBR2, PIGB, LIN7A, KCNS3, IGFBP5, ZNF91, UBA5, SERPINE2, PDE4D, GJA1, PRPS2, VRK1, CARHSP1, MMD, MCM6, AGR2, IRS1, DTL, DLGAP5,
TFPI, DHRS3, MAN1A1, NTN4, CEP152, PRR11, SPACA6, KIF2C, WNT10B, TRIP13, KIF5C, CBX5, VGLL1, POLE2, FAM111A, MYB, IL27RA, DHTKD1, CHAF1B, FAM13A, LRFN5, KCNK2, CENPU, GLRX, LYAR,
RSL24D1, KIF15, SPPL2A, RERGL, RMI2, MYC, GDF15, PTTG3P, MT2A, ZNF597, FOXM1, USP8, LMO4, NCAPD2, AURKB, E2F2, KIF14, DDB2, TANC2, OIP5, PRC1, GABRP, PCLAF, KRT24, LXN,
SLBP, SLC2A3, PGM1, DNAJC9, ENO2, DSCC1, POLA2, EFHD1, DIRC3, WNT5A, IGFBP3, ITPR3, TUBB, NPHP3, CDC42EP5, MCM10, LHFPL6, PTMA, PKP2, ASPM, STC1, RPA3, ASF1B, FANCB, HMCN1,
NELL2, E2F7, RAD51AP1, ACTA2, MIS18BP1, SLC16A9, MYO5C, S100A9, CHEK1, SPNS2, TK1, FANCI, UHRF1, PRCP, PRPS1, NAV2, TMEM123, SACK1D, MDC1, PFKFB3, ITPRID2, KIF11, BIRC5, TYMS, P4HA1,
TMSB15A, H4C3, ZNF280D, RUMY4, CDKN3, PRKCA, MAB21L3, MIR21, CENPW, CDCA5, CDCA3, CAV1, RFC4, MMP10, CENPA, NBEA, TBC1D31, MCM7, TFAP2A, HEY1, ATAD2, LINC00294, ZKSCAN1, LEO1, SH3GL3,
NR2F2, DUT, POLD1, SLC27A2, DEGS1, IER3, CENPM, NCAPG, EPAS1, TIFA, GALNT12, TIGD2, FRAS1, C5, APOM, CITED2, SNRPD3, ASPH, PYGL, SIGLEC6, NXT1, MOB3B, DPY19L1, INHA, CEP55,
KIFC1, LYSMD2, ARPP19, THOC6, TFF3, CENPK, NUSAP1, KIF4A, PRIM1, MCM4, PPIL1, ALDOC, BHLHE40, TICRR, HACD1, SAP30, BRCA1, MYO5A, CDK1, SNORD12C, MNS1, HIRIP3, VTCN1, MT1F, AP4E1,
PLOD2, CDC45, CCNA2, DRAM1, ATP1B1, NRM, VKORC1, MAPK6, PM20D2, IGF2BP2, EDN1, PKMYT1, RFTN1, BCYRN1, NME4, CKAP2L, HMGB2, MTHFD1, H1-0, TMOD3, PCGF5, ELF3, FEN1, NDC80, NDRG1,
CDCA4, RAB30, PROM1, LIG1, TACC3, SGCE, TYMSOS, CKS1B, HCAR1, TPBG, ABCA4, GPSM2, CDCA7, RAD54L, PCGF6, EDARADD, UBE2T, LAMB1, MT1A, MT1X, TMEM45B, CDH10, ZNF175, MCM2, MCM5,
PLEKHS1, DDIAS, CENPL, CEMIP, TOP2A, RNU6-15P, SDCBP, DTWD1, RPRM, F2RL1, TGFBI, HMMR, LMO2, MT1G
